Organism: Homo sapiens
Source: Harmonizome dataset CM4AI KOLF21J CRISPRi Gene Perturbation Atlas
Set type: gene perturbation
Association: gene-gene perturbation associations by differential expression of gene A following perturbation of gene B
Measurement: gene expression by RNA-seq

Increased expression (221):
LIPK, ZSCAN5B, OR52H1, DUXB, SERPINA11, HEATR9, CD19, NANOS3, MAGEA8, USP26, TREM1, CD5, FPR1, P2RY6, FABP9, GPR6, SBK3, GPR75, COX4I2, SLFN11, MUC1, MGAM2, CELA3A, CXCL2, NOTUM,
ARRDC5, NPIPA8, MISP, LBX2, STOML1, PTK6, BIRC3, C11orf87, DIRAS2, DGAT2L6, NCF1, SIRPB1, TMEM191B, PAX9, GFAP, GDNF, IYD, MMP20, PCDHA7, SPMIP11, GPX6, CLDN16, CD300LF, PNLIPRP1, HTRA4,
RD3, SPATA31C1, LOC107986837, ZAR1, IRAG2, TRARG1, CIMIP2C, TEX50, LITAFD, CIMAP1B, CALHM4, OR52P1, H3C3, TAFA3, PELI3, WNT16, OR51M1, AWAT2, SLC22A25, CATSPER1, C3orf80, MAL, LGALS7B, VIT, DMP1,
SLC45A2, MYOC, C7, DLK2, DLK1, FOXD4L5, PXDC1, NPIPB8, ZAR1L, GPR132, TAS1R2, OAS2, SYNE3, HPX, SLC6A17, ZNF534, PKDREJ, TRPM8, ZBED6, GABRR2, CGB1, TTC9B, DRD5, ARGFX, MCIDAS,
PCDHGA4, VTCN1, GET4, SEMG1, EBF2, MORC1, C17orf107, AQP7, VNN2, CLRN2, TRIM55, KRT222, TMIGD2, NUTM2D, EPO, SCN3A, ISLR, KCNN4, CD28, ALDH3A1, ABRA, KRTAP13-4, OR5A2, IGIP, DDX53,
PLA2G5, EOMES, SMPD1, DRC7, ITGA8, NPC1L1, OTOP2, CD226, DHH, TGM6, PCDH12, KLK15, IL17B, CATIP, PRR35, CACNG3, BPIFC, CDH17, OR14A2, AOC1, NGEF, THSD8, RPL36A, TMSB10, ITPR2,
EDN3, TTC3, PDZD4, C21orf58, LIMD2, KIF1C, CIZ1, ULBP3, ZNF883, SLC2A4, ATP2B2, PHF1, ARRDC2, KCNH3, SEL1L2, CX3CL1, HRH4, TTC39C, LTC4S, HEATR3, SEPTIN1, SLC39A11, CCNA2, IFITM10, LARP1B,
BBS4, RNF175, PPP2R5D, OGG1, ZMYM1, ABCB8, FLOT1, PLPP4, YIPF7, ATOH1, TNFRSF10B, CENPVL3, UTF1, TNNI1, STARD7, FMO1, ZNF440, STON2, ERCC1, NECAP2, C1orf210, OSBPL10, PTPN13, BTF3L4, LRRC42,
SHISAL1, SPIN2B, MAGT1, CD55, SALL4, NLGN3, IER3, RBMS1, ALKBH5, PPP1R12B, OSTM1, NETO1, CSPP1, KATNAL2, PHF8, SNX4, CTNNA2, CYB561A3, GSTM2, RAB3A, KIF27

Decreased expression (125):
ZNF575 TMEM245 TMEM184A TMOD4 ISM2 IZUMO4 C17orf78 GREM2 SLC7A9 MAP1LC3A LCN2 CLPSL1 PCDHB10 PARK7 ASIC3 HAL CLIC2 OVOL3 SMCO2 LOC102724877 LRATD1 CA5A CD27 SLC39A5 CABP4
SULT1A2 TMEM151A SLC17A7 VWA3A PLAC8 FCRLB ALAS2 SPAG6 SLC22A6 BNC1 COL15A1 SACK1A IZUMO3 LRRC10B CDKN3 MRPS26 BLVRA CD63 TRPT1 GAN MFHAS1 MT1G FBXO24 CD248 IL34
MSI2 EFEMP2 PTPA TMEM14C PLD1 RELN CYP3A7 CCDC90B AHR RNF121 ANKFY1 RADIL CDH18 PSMD9 SPRY2 PLIN2 SYNE2 ARMC2 CFAP96 CCR5AS FAM234B NALF2 HLA-E ADRA2B MOGAT3
COL28A1 ASH2L CPAP SDE2 IGSF10 WAS RASGRP3 C1orf50 AAGAB SCARF2 RAC3 NRG1 AMZ1 TMEM17 CHRAC1 ROCK2 RALGAPA2 OGA RPL6 SNRNP200 FCRL5 ZCCHC18 BCL2L1 TMT1A ABCC10
DNAJC7 CLDN1 ZC3H14 H3-3B GFM1 PAIP2 KLHL2 NIBAN2 INKA2 DMD ZNF337 TPM2 TSPAN31 IMPDH2 NUDT15 TFG ATXN10 SLC31A1 ACLY GRM7 UBE2L3 PDLIM3 CEP170 TRIM54 PRH1-TAS2R14

Gene list: NAPRT
nicotinate phosphoribosyltransferase (NCBI Entrez Gene Database, 93100)
